cefazolin-7385
Homo sapiens, Harmonizome dataset CMAP Signatures of Differentially Expressed Genes for Small Molecules

Set type: small molecule perturbation
Association: gene-small molecule associations by differential expression of gene following small molecule perturbation
Measurement: gene expression by microarray

Increased expression (98):
- STAB2 (stabilin 2)
- KIR2DL3 (killer cell immunoglobulin like receptor, two Ig domains and long cytoplasmic tail 3)
- RB1 (RB transcriptional corepressor 1)
- DOHH (deoxyhypusine hydroxylase)
- ESRRG (estrogen related receptor gamma)
- PTGER3 (prostaglandin E receptor 3)
- GLP1R (glucagon like peptide 1 receptor)
- KCTD14 (potassium channel tetramerization domain containing 14)
- MR1 (major histocompatibility complex, class I-related)
- CCDC170 (coiled-coil domain containing 170)
- CLUL1 (clusterin like 1)
- PAX2 (paired box 2)
- R3HCC1L (R3H domain and coiled-coil containing 1 like)
- ADCY6 (adenylate cyclase 6)
- CNTNAP3B (contactin associated protein family member 3B)
- C4BPA (complement component 4 binding protein alpha)
- NF2 (NF2, moesin-ezrin-radixin like (MERLIN) tumor suppressor)
- KCNF1 (potassium voltage-gated channel modifier subfamily F member 1)
- APBB2 (amyloid beta precursor protein binding family B member 2)
- MAPK4 (mitogen-activated protein kinase 4)
- DCAF11 (DDB1 and CUL4 associated factor 11)
- GAS7 (growth arrest specific 7)
- H2BC15 (H2B clustered histone 15)
- H4C4 (H4 clustered histone 4)
- ETV1 (ETS variant transcription factor 1)
- SH3TC2 (SH3 domain and tetratricopeptide repeats 2)
- CEACAM3 (CEA cell adhesion molecule 3)
- TCP10L (t-complex 10 like)
- CD6 (CD6 molecule)
- PRB4 (proline rich protein BstNI subfamily 4)
- SIGLEC6 (sialic acid binding Ig like lectin 6)
- POMT2 (protein O-mannosyltransferase 2)
- GRK5 (G protein-coupled receptor kinase 5)
- RPL7 (ribosomal protein L7)
- ME3 (malic enzyme 3)
- SKIL (SKI like proto-oncogene)
- INPP5B (inositol polyphosphate-5-phosphatase B)
- MAPK12 (mitogen-activated protein kinase 12)
- TRAPPC13 (trafficking protein particle complex subunit 13)
- GRM8 (glutamate metabotropic receptor 8)
- RUNX1 (RUNX family transcription factor 1)
- SAPCD1 (suppressor APC domain containing 1)
- FABP7 (fatty acid binding protein 7)
- ALDH3B1 (aldehyde dehydrogenase 3 family member B1)
- KLRG1 (killer cell lectin like receptor G1)
- ZNF358 (zinc finger protein 358)
- RAB6B (RAB6B, member RAS oncogene family)
- GMPR (guanosine monophosphate reductase)
- CASP5 (caspase 5)
- G3BP1 (G3BP stress granule assembly factor 1)
- PIK3CB (phosphatidylinositol-4,5-bisphosphate 3-kinase catalytic subunit beta)
- IGLL3P (immunoglobulin lambda like polypeptide 3, pseudogene)
- ZFP36L1 (ZFP36 like 1 zinc finger CCCH-type)
- PVR (PVR cell adhesion molecule)
- CPS1 (carbamoyl-phosphate synthase 1)
- NPEPL1 (aminopeptidase like 1)
- WSB1 (WD repeat and SOCS box containing 1)
- OASL (2'-5'-oligoadenylate synthetase like)
- DIMT1 (DIM1 rRNA methyltransferase and ribosome maturation factor)
- SPACA9 (sperm acrosome associated 9)
- NDUFB7 (NADH:ubiquinone oxidoreductase subunit B7)
- VCX2 (variable charge X-linked 2)
- SNCA (synuclein alpha)
- SH3BP2 (SH3 domain binding protein 2)
- GGA3 (golgi associated, gamma adaptin ear containing, ARF binding protein 3)
- MYO15A (myosin XVA)
- WHRN (whirlin)
- ARL15 (ARF like GTPase 15)
- SIRT5 (sirtuin 5)
- ESR1 (estrogen receptor 1)
- MYCL (MYCL proto-oncogene, bHLH transcription factor)
- MLLT10 (MLLT10 histone lysine methyltransferase DOT1L cofactor)
- CPN2 (carboxypeptidase N subunit 2)
- FASTKD2 (FASTK mitochondrial RNA regulator 2)
- KMT5A (lysine methyltransferase 5A)
- RUSC2 (RUN and SH3 domain containing 2)
- GTF2A1 (general transcription factor IIA subunit 1)
- VPS33A (VPS33A core subunit of CORVET and HOPS complexes)
- NPM3 (nucleophosmin/nucleoplasmin 3)
- COL4A6 (collagen type IV alpha 6 chain)
- GUK1 (guanylate kinase 1)
- IL32 (interleukin 32)
- HOXC4 (homeobox C4)
- SLC35C1 (solute carrier family 35 member C1)
- NLGN1 (neuroligin 1)
- CYP7B1 (cytochrome P450 family 7 subfamily B member 1)
- ABCC6 (ATP binding cassette subfamily C member 6)
- SPTLC2 (serine palmitoyltransferase long chain base subunit 2)
- ARMCX4 (armadillo repeat containing X-linked 4)
- TRA2A (transformer 2 alpha homolog)
- WFDC2 (WAP four-disulfide core domain 2)
- SCD5 (stearoyl-CoA desaturase 5)
- GATA2 (GATA binding protein 2)
- VCAN (versican)
- ADPRH (ADP-ribosylarginine hydrolase)
- SLC34A2 (solute carrier family 34 member 2)
- DNAL4 (dynein axonemal light chain 4)
- MGAT3 (beta-1,4-mannosyl-glycoprotein 4-beta-N-acetylglucosaminyltransferase)

Decreased expression (99):
APEX2, APLP1, ARHGAP17, ARHGEF28, ATP7B, BANK1, BCKDHA, BCL9, BEX4, CASKIN2, CDC42EP1, CDK3, CDK6, CEMIP2, CEP112, CFAP44, CHRNB1, CLUHP3, CNNM3, CWF19L1, CYP26B1, DCAF17, DENND4C, DIP2A, ELP3,
EPN3, EXOC3, F3, GALK1, GDAP1, GPATCH3, GRAMD4, GTF3C5, HDAC4, HIVEP1, HSPA4L, KLF2, LHFPL2, LNPEP, LOC202181, LPCAT3, LPGAT1, MAST3, MB, MCTP1, MON1B, MTERF4, MYL5, NABP2, NADSYN1,
NOL12, NT5M, NUDT11, OPA3, OSMR, PAK3, PGGT1B, PLCD1, PLD3, PLEKHJ1, PPP1R9A, PPP4R3B, PRRG4, PTK6, RAB3IL1, RBL1, RCAN3, RCBTB1, RESF1, RIN1, RIPPLY3, SCEL, SECISBP2, SESN1, SFT2D2,
SLC36A1, SLC67A1, SNHG20, SPOUT1, SPTLC3, STAC, TAGLN, THOP1, TMEM209, TNFRSF11A, TTC28, USB1, USP5, USP6NL, VASP, WDR91, XPNPEP3, ZBED8, ZNF329, ZNF408, ZNF623, ZNF675, ZNF767P, ZNHIT2
